Set: CPC006 VCAP 24H-pp-30-11.1
Species: Homo sapiens
Database: Enrichr library LINCS L1000 Chem Pert
Set type: genes differentially expressed after treatment with a drug or compound
Resource: https://clue.io/

Up-regulated or higher (20):
- COMMD4 (COMM domain containing 4)
- FSTL3 (follistatin like 3)
- ALOX5AP (arachidonate 5-lipoxygenase activating protein)
- CEP164 (centrosomal protein 164)
- ID4 (inhibitor of DNA binding 4)
- CFAP68 (cilia and flagella associated protein 68)
- ZWILCH (zwilch kinetochore protein)
- EYA2 (EYA transcriptional coactivator and phosphatase 2)
- BMAL1 (basic helix-loop-helix ARNT like 1)
- CD33 (CD33 molecule)
- AKAP13 (A-kinase anchoring protein 13)
- ADCY9 (adenylate cyclase 9)
- ZSWIM1 (zinc finger SWIM-type containing 1)
- ATG9A (autophagy related 9A)
- ZSCAN5A (zinc finger and SCAN domain containing 5A)
- ZXDC (ZXD family zinc finger C)
- H2BC8 (H2B clustered histone 8)
- ING1 (inhibitor of growth family member 1)
- FERMT2 (FERM domain containing kindlin 2)
- TBC1D1 (TBC1 domain family member 1)

Down-regulated or lower (38):
AMZ2 ANK2 ANXA11 BATF C10orf95 C1orf116 CACYBP CBFA2T2 CCDC81 CCND2 CCND3 CGREF1 CHMP6 CIAO3 CIB2 CLEC4M DENR DICER1 DNAJC9 DSG2 EGFR EP400 FLJ11292 GABRG2 GNB2
GPX1 INKA2 KCNS3 MYL9 NAXD NOTCH1 ODR4 P4HA2 PIP4K2B PRKACA PSME2 YRDC ZNF839
